Gene set: CRCGN014_HEPG2_3H:L17
Species: Homo sapiens
Database: Harmonizome dataset Carcinogenome Chemical Perturbation Carcinogenicity Signatures
Description: 1-phenylazo-2-naphthol 40.0 um perturbation at 3 h in HEPG2 (Carcinogenome)
Set type: small molecule perturbation
Association: gene-small molecule perturbation associations by differential expression of gene following small molecule perturbation
Measurement: gene expression by L1000 assay

Increased expression (36):
- CIAO3 (cytosolic iron-sulfur assembly component 3)
- GSTZ1 (glutathione S-transferase zeta 1)
- LCN2 (lipocalin 2)
- TIAM1 (TIAM Rac1 associated GEF 1)
- PNKP (polynucleotide kinase 3'-phosphatase)
- P4HTM (prolyl 4-hydroxylase, transmembrane)
- GNAI1 (G protein subunit alpha i1)
- ANO1 (anoctamin 1)
- UBQLN2 (ubiquilin 2)
- ADRB2 (adrenoceptor beta 2)
- JADE2 (jade family PHD finger 2)
- PCK2 (phosphoenolpyruvate carboxykinase 2, mitochondrial)
- RPL39L (ribosomal protein L39 like)
- RAP1GAP (RAP1 GTPase activating protein)
- IKBKE (inhibitor of nuclear factor kappa B kinase subunit epsilon)
- SORBS3 (sorbin and SH3 domain containing 3)
- CXCL2 (C-X-C motif chemokine ligand 2)
- AGL (amylo-alpha-1,6-glucosidase and 4-alpha-glucanotransferase)
- HSPA1A (heat shock protein family A (Hsp70) member 1A)
- SLC27A3 (solute carrier family 27 member 3)
- CEBPD (CCAAT enhancer binding protein delta)
- CASP10 (caspase 10)
- MLLT11 (MLLT11 transcription factor 7 cofactor)
- CCDC86 (coiled-coil domain containing 86)
- SKIC8 (SKI8 subunit of superkiller complex)
- ELAC2 (elaC ribonuclease Z 2)
- FAM171A1 (family with sequence similarity 171 member A1)
- USP6NL (USP6 N-terminal like)
- CEBPZ (CCAAT enhancer binding protein zeta)
- TTC19 (tetratricopeptide repeat domain 19)
- STIMATE (STIM activating enhancer)
- PRKCH (protein kinase C eta)
- RRS1 (regulator of ribosome synthesis 1)
- CTC1 (CST telomere replication complex component 1)
- FHIT (fragile histidine triad diadenosine triphosphatase)
- ABHD6 (abhydrolase domain containing 6, acylglycerol lipase)

Decreased expression (29):
DNAJA3, OXA1L, HMGCS1, TMEM109, CCNB2, IARS2, GOLT1B, ZDHHC6, TCERG1, TLR4, PCNA, IDH1, SLC7A5, CNDP2, CAB39, MAPK13, DNTTIP2, PKIG, GNAS, CCNB1, AURKB, SERPINC1, PDE3A, INHBE, MSMO1,
ADIPOR2, ZDHHC18, ISOC1, CEBPA
